Gene list: GAB1
Organism: Homo sapiens
Source: Harmonizome dataset CM4AI KOLF21J CRISPRi Gene Perturbation Atlas
Set type: gene perturbation
Association: gene-gene perturbation associations by differential expression of gene A following perturbation of gene B
Measurement: gene expression by RNA-seq
GRB2-associated binding protein 1. The protein encoded by this gene is a member of the IRS1-like multisubstrate docking protein family. It is an important mediator of branching tubulogenesis and plays a central role in cellular growth response, transformation and apoptosis. Two transcript variants encoding different isoforms have been found for this gene. [provided by RefSeq, Aug 2008] (NCBI Entrez Gene Database, 2549)

Increased expression (259):
P2RX7, FES, ZFP3, CACNG2, SPAG4, AGBL1, LTB, HPGD, DNAJB7, ENTPD2, TIMM13, FSTL3, CELA3A, RSPH6A, ADCK5, CRYAB, CPNE5, BTNL9, PKHD1L1, SSTR5, GMFG, GNRH2, TWIST1, BHMT, GRM1,
TEKT5, TP63, TMT1B, MYH8, ZNF804A, VWF, KCNJ9, KCNJ2, LRRC53, CHL1, ITGB1BP2, HSD3B7, XCL2, HIC1, TMC8, MTTP, NDST4, PDYN, TM4SF1, SPHK1, SYNPO2L, LMO1, LBP, TNFSF10, CD68,
LGI1, GMNC, BHLHE40, ABCG5, GALR2, SFTPD, MRO, NAA11, TAS2R19, RAPSN, PRDM16, SLC39A2, TRIM77, TAL2, GPR21, MFAP4, TTPA, OR9H1, SPRR2F, THBS1, ARMCX5-GPRASP2, TBX10, PARVG, RNF183, CSF1,
HNF1A, PCDHGC5, CFAP52, RHCE, UNC93A, SPMIP10, SMIM47, H3-7, TMEM272, LY6L, CPLANE2, PLAAT2, LOC112694756, ALPG, PTH1R, GDF9, PABPC1L2A, ACTL10, DDX43, PVRIG, HBA2, TAS2R3, HMGCLL1, SLC46A2, SPINK1,
SPINK2, NXPH3, CAPN14, KLHL31, SLC12A3, FAM186A, KCNT1, ARHGEF38, SLC9A3, TFEC, SCRT2, ARHGAP9, FAM43B, CATSPERH, AKR1C2, TBC1D26, CLEC4G, CXCR2, GLOD5, JSRP1, SERINC4, KCNF1, NPHS2, FIBIN, TTLL10,
RNF112, NTSR2, CD177, HSPB9, GBA3, ODAM, CCDC152, FNDC1, SOWAHD, EVPLL, MUC13, RRH, ITGB3, GPR68, SLC6A20, PFN4, ALDH3A1, NYX, MSMP, ADCY10, PTPN20, LENEP, ITGAL, KISS1, HRCT1,
COL6A5, FBXO40, PCDHA11, TTC16, CFAP47, TEX26, FUT6, F13A1, ZNF534, TICAM1, CYP4A22, NR4A3, MMP10, RAMP3, NR2F2, LAG3, OR56B4, OR14A2, CERCAM, TGM4, TMEM132C, POU3F3, EPX, PITX2, PSORS1C2,
ST18, PADI6, PCNP, CYP2J2, ADAMTS15, WDR3, SACM1L, C15orf40, NACA, PALD1, TARS2, F11, KATNBL1, FTH1, ATP5MC2, NGF, SPARCL1, TGFBR3L, NECAB1, INO80B, LTV1, SP3, EPCAM, MTHFD2, NLRP1,
PDSS1, KHDRBS1, C9orf153, FBXO4, CORO1C, PAG1, A4GALT, RPS14, INCENP, NDUFA13, FKBP9, TMX4, DDX27, STK32C, TUG1, NOMO2, TPT1, ZNF626, C2orf69, S100A16, TBC1D17, BAX, PHF5A, SGMS2, FOXI3,
EOLA2, RNF207, NCAN, SMIM20, RALA, WNK3, PSMB1, IGDCC4, MZT2B, NPM1, NUB1, ZRSR2, EEF2, USF1, PAOX, PIN4, CENPE, TAF2, ELL, PRR3, CNIH1, ATG3, MELTF, H2AZ1, MRPL2,
HNRNPA3, FAM20C, RPL26L1, NPEPPS, GCA, RPS27A, ZSWIM4, PPP2R5A, HNRNPH2

Decreased expression (123):
- GREB1L (GREB1 like retinoic acid receptor coactivator)
- ZBTB7C (zinc finger and BTB domain containing 7C)
- FBXO32 (F-box protein 32)
- OR2A14 (olfactory receptor family 2 subfamily A member 14)
- SPMIP8 (sperm microtubule inner protein 8)
- RAMP1 (receptor activity modifying protein 1)
- MS4A12 (membrane spanning 4-domains A12)
- TNS2 (tensin 2)
- SLC28A1 (solute carrier family 28 member 1)
- GCNA (germ cell nuclear acidic peptidase)
- SP100 (SP100 nuclear body protein)
- FOXP2 (forkhead box P2)
- TSNAXIP1 (translin associated factor X interacting protein 1)
- TTLL2 (tubulin tyrosine ligase like 2)
- THRSP (thyroid hormone responsive)
- GARIN2 (golgi associated RAB2 interactor family member 2)
- ACTL6B (actin like 6B)
- GLIPR1L1 (GLIPR1 like 1)
- CRLF2 (cytokine receptor like factor 2)
- ELF4 (E74 like ETS transcription factor 4)
- TMEM176A (transmembrane protein 176A)
- PDZD7 (PDZ domain containing 7)
- LBH (LBH regulator of Wnt signaling pathway)
- TGFB3 (transforming growth factor beta 3)
- SERF1A (small EDRK-rich factor 1A)
- SV2C (synaptic vesicle glycoprotein 2C)
- TMED6 (transmembrane p24 trafficking protein 6)
- INPP1 (inositol polyphosphate-1-phosphatase)
- ABCB1 (ATP binding cassette subfamily B member 1)
- GTF2A1L (general transcription factor IIA subunit 1 like)
- QRFP (pyroglutamylated RFamide peptide)
- NAT1 (N-acetyltransferase 1)
- CD200R1 (CD200 receptor 1)
- RNFT1 (ring finger protein, transmembrane 1)
- IGSF6 (immunoglobulin superfamily member 6)
- RAB33A (RAB33A, member RAS oncogene family)
- NRCAM (neuronal cell adhesion molecule)
- GLIPR2 (GLI pathogenesis related 2)
- ZC3H11A (zinc finger CCCH-type containing 11A)
- LRRC3B (leucine rich repeat containing 3B)
- GAB1 (GRB2 associated binding protein 1)
- PLK1 (polo like kinase 1)
- MON1A (MON1 vesicular trafficking associated A)
- SYNE4 (spectrin repeat containing nuclear envelope family member 4)
- VGLL3 (vestigial like family member 3)
- MLLT10 (MLLT10 histone lysine methyltransferase DOT1L cofactor)
- PLPP5 (phospholipid phosphatase 5)
- CASP7 (caspase 7)
- PLCE1 (phospholipase C epsilon 1)
- MED18 (mediator complex subunit 18)
- BPNT2 (3'(2'), 5'-bisphosphate nucleotidase 2)
- DZIP1 (DAZ interacting zinc finger protein 1)
- PLEKHA5 (pleckstrin homology domain containing A5)
- TNKS2 (tankyrase 2)
- HNMT (histamine N-methyltransferase)
- HECA (HECA ribonucleoprotein granule regulator)
- ZC3H12A (zinc finger CCCH-type containing 12A)
- PCNX4 (pecanex 4)
- MTX2 (metaxin 2)
- GABRP (gamma-aminobutyric acid type A receptor subunit pi)
- KCNS3 (potassium voltage-gated channel modifier subfamily S member 3)
- BOD1 (biorientation of chromosomes in cell division 1)
- TIAM1 (TIAM Rac1 associated GEF 1)
- TXNL1 (thioredoxin like 1)
- TPR (translocated promoter region, nuclear basket protein)
- FGFR3 (fibroblast growth factor receptor 3)
- PTPRR (protein tyrosine phosphatase receptor type R)
- RHBDL2 (rhomboid like 2)
- SF3B3 (splicing factor 3b subunit 3)
- ZNG1B (Zn regulated GTPase metalloprotein activator 1B)
- MAOB (monoamine oxidase B)
- NECTIN1 (nectin cell adhesion molecule 1)
- FAM53C (family with sequence similarity 53 member C)
- BMF (Bcl2 modifying factor)
- RNFT2 (ring finger protein, transmembrane 2)
- ZNF17 (zinc finger protein 17)
- KCNE5 (potassium voltage-gated channel subfamily E regulatory subunit 5)
- SLITRK5 (SLIT and NTRK like family member 5)
- ZNF446 (zinc finger protein 446)
- TMEM269 (transmembrane protein 269)
- TBKBP1 (TBK1 binding protein 1)
- PARD6G (par-6 family cell polarity regulator gamma)
- E2F7 (E2F transcription factor 7)
- NUP98 (nucleoporin 98 and 96 precursor)
- KMT5C (lysine methyltransferase 5C)
- SPINT2 (serine peptidase inhibitor, Kunitz type 2)
- LIX1L (limb and CNS expressed 1 like)
- PLOD1 (procollagen-lysine,2-oxoglutarate 5-dioxygenase 1)
- GUF1 (GTP binding elongation factor GUF1)
- AMZ1 (archaelysin family metallopeptidase 1)
- FANCD2OS (FANCD2 opposite strand)
- RUFY3 (RUN and FYVE domain containing 3)
- HECTD4 (HECT domain E3 ubiquitin protein ligase 4)
- SMC2 (structural maintenance of chromosomes 2)
- ZFX (zinc finger protein X-linked)
- CIAPIN1 (cytokine induced apoptosis inhibitor 1)
- PELI3 (pellino E3 ubiquitin protein ligase family member 3)
- SHISA4 (shisa family member 4)
- ME3 (malic enzyme 3)
- ZNF318 (zinc finger protein 318)
- NCDN (neurochondrin)
- PRAF2 (PRA1 domain family member 2)
- TRIP11 (thyroid hormone receptor interactor 11)
- MON1B (MON1 vesicular trafficking associated B)
- CCDC146 (coiled-coil domain containing 146)
- TMEM268 (transmembrane protein 268)
- HEATR5B (HEAT repeat containing 5B)
- WDR86 (WD repeat domain 86)
- MRTFA (myocardin related transcription factor A)
- PGGT1B (protein geranylgeranyltransferase type I subunit beta)
- ZSWIM9 (zinc finger SWIM-type containing 9)
- RNF213 (ring finger protein 213)
- CCDC102A (coiled-coil domain containing 102A)
- DPH6 (diphthamine biosynthesis 6)
- ZFP2 (ZFP2 zinc finger protein)
- ZNF175 (zinc finger protein 175)
- INVS (inversin)
- ZNF627 (zinc finger protein 627)
- PRKRIP1 (PRKR interacting protein 1)
- TMEM44 (transmembrane protein 44)
- HS6ST3 (heparan sulfate 6-O-sulfotransferase 3)
- ZNF521 (zinc finger protein 521)
- RAC3 (Rac family small GTPase 3)
